# fulvestrant homo sapiens gpl570 gse22533 chdir (part 1 of 2)

Organism: Homo sapiens
Source: Enrichr library Drug Perturbations from GEO 2014
Set type: genes differentially expressed after treatment with a drug or compound
Resource: http://www.ncbi.nlm.nih.gov/geo/

Up-regulated or higher (5775):
2700050L05RIK 4933427D06RIK 5430407P10RIK 8430410A17RIK 9430020K01RIK A2ML1 A730017C20RIK A930017M01RIK AAAS AAK1 AAMP AAR2 AARS1 AARS2 AATF ABCA1 ABCA11P ABCA17P ABCB1 ABCB10 ABCB5 ABCB6 ABCC1 ABCC4 ABCD3
ABCE1 ABCF1 ABCF2 ABHD13 ABHD2 ABHD5 ABLIM1 ABLIM2 ABRA ABT1 ACACA ACAD9 ACAP2 ACAT2 ACBD6 ACD ACER3 ACIN1 ACOT13 ACOT7 ACOX2 ACP1 ACRV1 ACSF3 ACSL6
ACSM3 ACSS1 ACTBL2 ACTL6A ACTL6B ACTL8 ACTN1 ACTR2 ACTR3B ACTR5 ACVR1B ACVR2B ACYP1 ADA ADAM11 ADAM15 ADAM18 ADAM29 ADAM8 ADAMDEC1 ADAMTS1 ADAMTS15 ADAMTS19 ADAMTS20 ADAMTS9-AS2
ADAMTSL4 ADARB1 ADAT1 ADAT2 ADCK2 ADCY1 ADCY3 ADCY7 ADCY9 ADD3 ADGRA2 ADGRA3 ADGRE1 ADGRG5 ADH1A ADH1B ADIG ADISSP ADM5 ADNP2 ADO ADORA1 ADORA2B ADPGK ADPRH
ADRB1 ADRM1 ADSL AEN AFF2 AFG2A AFG2B AFG3L1P AFG3L2 AFMID AGA AGAP3 AGAP4 AGBL3 AGFG1 AGFG2 AGMAT AGO2 AGPAT3 AGPAT5 AGTPBP1 AHCTF1 AHCY AHCYL1 AHDC1
AHI1 AHNAK AHNAK2 AHSA1 AIDA AIF1L AIFM2 AIMP2 AIRIM AJAP1 AJUBA AK1 AK2 AK3L1 AK8 AKAIN1 AKAP1 AKAP11 AKAP12 AKAP8 AKNA AKR1B1 AKR1C1 AKR7A2 AKT2
ALAS2 ALB ALDH16A1 ALDH1B1 ALDH1L2 ALDH3A2 ALDOA ALDOB ALG10 ALG10B ALG12 ALG3 ALG5 ALG6 ALG8 ALG9 ALKBH2 ALKBH3 ALKBH6 ALKBH8 ALMS1 ALOXE3 ALS2 ALX3 ALYREF
AMACR AMBP AMD1 AMER1 AMFR AMIGO1 AMMECR1 AMOTL1 AMPD2 AMZ1 AMZ2 ANAPC1 ANAPC11 ANAPC15 ANAPC4 ANAPC5 ANAPC7 ANGEL1 ANGEL2 ANGPT1 ANGPTL3 ANHX ANKDD1A ANKEF1 ANKH
ANKHD1 ANKLE2 ANKMY1 ANKRD11 ANKRD13B ANKRD13C ANKRD16 ANKRD18A ANKRD20A5P ANKRD27 ANKRD36 ANKRD39 ANKRD40 ANKRD50 ANKRD52 ANKRD6 ANKS6 ANKUB1 ANLN ANO2 ANP32A ANP32A-IT1 ANP32B ANP32CP ANP32E
ANP32F ANTKMT ANTXR1 AOC2 AOPEP AP1AR AP1M1 AP1S2 AP1S3 AP3D1 AP3M1 AP3M2 AP4B1 AP4E1 APC APEH APEX2 API5 APIP APOA2 APOBEC3B APOBEC3F APOC1 APOC3 APOO
APOOL APPL1 APRT APTX ARC AREG ARF2P ARF6 ARG2 ARGLU1 ARHGAP11A ARHGAP19 ARHGAP21 ARHGAP23 ARHGAP26-AS1 ARHGAP29 ARHGAP30 ARHGAP33 ARHGAP36 ARHGAP39 ARHGDIA ARHGDIG ARHGEF12 ARHGEF19 ARHGEF28
ARHGEF39 ARHGEF4 ARHGEF7 ARID1A ARID3A ARID4B ARID5A ARIH2 ARK2N ARL13B ARL14 ARL2 ARL3 ARL4A ARL4C ARL5A ARL5B ARL6 ARL6IP6 ARMC1 ARMC10 ARMC2 ARMC6 ARMC8 ARMCX2
ARMCX4 ARMH1 ARPC5L ARRB1 ARRB2 ARSB ARSK ARTN ASAP1-IT1 ASAP2 ASB10 ASB13 ASB4 ASCC3 ASCL1 ASCL2 ASF1A ASF1B ASH2L ASMTL ASNS ASNSD1 ASPH ASPHD1 ASPM
ASPNAT ASRGL1 ASXL1 ASXL2 ASXL3 ATAD2 ATAD3A ATAD3B ATAD5 ATF3 ATF4 ATF5 ATF7 ATF7IP2 ATG3 ATG4C ATG4D ATG7 ATIC ATL2 ATL3 ATM ATP11A ATP11C ATP13A3
ATP1B1 ATP23 ATP2A2 ATP4A ATP5F1A ATP5F1B ATP5F1D ATP5F1E ATP5MC1 ATP5MC2 ATP5MC3 ATP5ME ATP5MF ATP5PO ATP6V0A2 ATP6V0E2-AS1 ATP6V1E2 ATP7B ATR ATRIP ATRNL1 ATXN2L ATXN3 ATXN7 AU021034
AU022252 AUNIP AUP1 AURKA AURKAIP1 AURKB AUTS2 AVEN AXIN1 AZI2 B3GALNT1 B3GALNT2 B3GALT6 B3GAT3 B3GLCT B3GNT5 B4GALNT1 B4GALT2 B4GALT4 B4GALT5 B4GALT6 B4GALT7 B9D1 BACC1 BACE2
BAG2 BAG3 BAG4 BAG5 BAIAP2L2 BANF1 BARD1 BAX BAZ1A BAZ1B BBOX1 BBS9 BC022960 BC024479 BC031353 BC051665 BCAN BCAP29 BCAS4 BCAT2 BCCIP BCL11A BCL11B BCL2 BCL2L11
BCL2L12 BCL2L13 BCL2L15 BCL7B BCL7C BCLAF1 BCORL1 BCS1L BDH1 BDNF-AS BDP1 BEGAIN BEND3 BEND4 BEND7 BFSP1 BFSP2 BFSP2-AS1 BICC1 BICD1 BICD2 BID BIRC5 BLM BLMH
BLOC1S5 BLTP1 BLTP2 BLTP3A BLTP3B BLZF1 BMAL2 BMP6 BMPR1B BMS1 BNC1 BNIP1 BOD1 BOLA2 BOLA2B BOLA3 BOLA3-DT BOP1 BORA BORCS5 BPGM BPNT2 BPTF BRAP BRAT1
BRCA1 BRCA2 BRD3 BRD4 BRD7 BRD7P3 BRD8 BRF1 BRI3BP BRINP2 BRIP1 BRIX1 BRME1 BRMS1 BRMS1L BROX BRPF1 BRPF3 BSG BSX BTBD2 BTBD6 BTG3 BTG4 BTN3A1
BTN3A2 BTRC BUB1 BUB1B BUB3 BUD13 BUD23 BYSL BZW2 C10orf55 C10orf71 C10orf95 C11orf24 C12orf43 C12orf60 C12orf75 C130073F10RIK C130079G13RIK C15orf61 C17orf75 C18orf54 C19orf44 C19orf48P C19orf81 C1orf105
C1orf116 C1orf174 C1orf216 C1orf35 C1orf52 C1orf74 C1QBP C1QTNF1 C20orf173 C21orf58 C21orf91 C22orf31 C2CD5 C2orf69 C3orf22 C3orf38 C3orf80 C4BPA C4orf36 C4orf46 C5 C5AR2 C5orf34 C5orf63 C6orf136
C6orf141 C6ORF50 C6orf62 C8A C8B C8orf33 C8orf48 C8orf76 C9orf40 CA5BP1 CA8 CABLES2 CACHD1 CACTIN CACYBP CAD CADM1 CADM3 CADM4 CAHM CALCRL CALHM3 CALHM6 CALM1 CALM3
CALML4 CAMSAP1 CAMSAP2 CAMTA1 CAP2 CAPN15 CAPNS2 CAPRIN2 CARD10 CARD19 CARD6 CARD8 CARHSP1 CARM1 CARMIL1 CARNMT1 CARS1 CARS2 CASC2 CASC3 CASP1 CASP2 CASP3 CASP8AP2 CATSPER2
CATSPERT CAV1 CAV2 CBFA2T3 CBFB CBL CBLL1 CBR1 CBR3 CBR4 CBS CBX1 CBX2 CBX3 CBX4 CBX5 CBX8 CC2D2A CC2D2B CCDC107 CCDC112 CCDC117 CCDC124 CCDC137 CCDC138
CCDC14 CCDC148-AS1 CCDC15 CCDC150 CCDC167 CCDC169 CCDC18 CCDC181 CCDC22 CCDC34 CCDC40 CCDC51 CCDC59 CCDC66 CCDC74B CCDC77 CCDC80 CCDC85B CCDC86 CCDC88C CCDC91 CCDC93 CCHCR1 CCL15 CCL8
CCM2 CCNA2 CCNB1 CCNB1IP1 CCNB2 CCND1 CCND3 CCNE1 CCNE2 CCNF CCNH CCNJ CCNJL CCNQ CCNT1 CCNY CCNYL1 CCP110 CCR2 CCRL2 CCSAP CCSER2 CCT2 CCT3 CCT4
CCT5 CCT6A CCT6A2P CCT7 CCT8 CD2AP CD2BP2 CD300LB CD320 CD33 CD40 CD44 CD47 CD58 CD81 CD9 CDADC1 CDAN1 CDC14B CDC14C CDC20 CDC20B CDC23 CDC25A CDC25B
CDC25C CDC26 CDC27 CDC42BPA CDC42BPB CDC42EP1 CDC42EP2 CDC42EP3 CDC45 CDC5L CDC6 CDC7 CDCA2 CDCA3 CDCA4 CDCA7 CDCA7L CDCA8 CDH19 CDH24 CDH4 CDH7 CDIN1 CDK1 CDK12
CDK16 CDK2 CDK4 CDK5R1 CDK5RAP1 CDK5RAP2 CDK8 CDKAL1 CDKL3 CDKN2AIP CDKN2C CDKN3 CDON CDR2 CDT1 CDV3 CEBPB CEBPD CEBPG CEBPZ CELA2A CELF1 CELF2 CELF4 CENPA
CENPB CENPE CENPF CENPH CENPI CENPK CENPL CENPM CENPN CENPO CENPQ CENPS CENPU CENPV CENPW CEP120 CEP128 CEP135 CEP152 CEP192 CEP20 CEP295 CEP350 CEP41 CEP43
CEP44 CEP55 CEP57 CEP57L1 CEP63 CEP68 CEP70 CEP72 CEP76 CEP78 CEP83 CEP85 CEP89 CEP95 CEP97 CETN3 CFAP100 CFAP20 CFAP47 CFAP73 CFAP97 CFDP1 CFL2 CFLAR CGAS
CGREF1 CHAC1 CHAC2 CHAF1A CHAF1B CHAMP1 CHCHD10 CHCHD2 CHCHD3 CHCHD6 CHCHD7 CHD1 CHD1L CHD2 CHD4 CHD7 CHD8 CHD9 CHDH CHEK1 CHEK2 CHERP CHID1 CHL1 CHLSN
CHM CHML CHN1 CHORDC1 CHPT1 CHRAC1 CHRFAM7A CHRM2 CHRNA3 CHRNA5 CHST10 CHST15 CHST3 CHST6 CHSY1 CHTF18 CHTOP CHUK CIAO1 CIAO2B CIAPIN1 CIBAR1 CIITA CIMAP1A CIMIP2A
CINP CIP2A CISD1 CISD3 CISH CIT CIZ1 CKAP2 CKAP2L CKAP4 CKAP5 CKLF CKS1B CKS2 CLASP1 CLCC1 CLCN5 CLDND1 CLDND2 CLEC10A CLEC12A CLEC16A CLEC4C CLEC4E CLIP1
CLK4 CLN6 CLNS1A CLPB CLPP CLPTM1L CLRN1-AS1 CLSPN CLUH CMC2 CMKLR2 CMSS1 CMTM2 CMTM3 CNBP CNDP2 CNIH2 CNIH4 CNKSR3 CNOT1 CNOT10 CNOT11 CNOT3 CNOT7 CNOT9
CNPY3 CNPY4 CNST CNTLN CNTNAP2 CNTNAP3 CNTRL CNTROB COA1 COA4 COA6 COA7 COBLL1 COCH COG2 COIL COL10A1 COL11A1 COL12A1 COL17A1 COL18A1 COL27A1 COL6A1 COLGALT1 COMMD1
COMMD2 COMMD4 COMMD8 COPG2 COPRS COPS2 COPS3 COPS8 COPS9 COQ2 COQ3 COQ4 COQ7 COQ8A COQ9 CORO1A CORO1C COTL1 COX10 COX11 COX17 COX20 COX5A COX5AP1 CPAP
CPB2 CPD CPLX1 CPNE2 CPOX CPSF1 CPSF2 CPSF3 CPSF4 CPSF6 CPSF7 CPT1B CRABP1 CRACR2B CRAMP1 CRB2 CRCP CREB1 CREB5 CREBZF CREM CRIPAK CRLF3 CRLS1 CRTC2
CRY1 CRYBB1 CRYGA CS CSE1L CSGALNACT2 CSK CSNK1E CSNK1G1 CSNK2A1 CSNK2B CSPG4 CSPG5 CSPP1 CSRNP2 CSRP2 CSRP3 CST8 CSTF2 CSTF2T CSTF3 CSTL1 CT45A2 CTBP2 CTDSP1
CTDSPL2 CTHRC1 CTNNAL1 CTNNBL1 CTPS1 CTPS2 CTSC CTSD CTSV CTTN CTU2 CTXN1 CUL1 CUL4A CUTC CUZD1 CWC27 CWF19L1 CWF19L2 CXADR CXCL12 CXorf38 CXXC1 CXXC5 CYB5A
CYB5B CYB5R5 CYC1 CYCS CYGB CYP19A1 CYP1B1 CYP26B1 CYP2R1 CYP3A4 CYREN CYTH3 CYTH4 CYTIP DAB1 DAB2IP DAGLA DAGLB DANCR DARS1 DARS2 DAXX DAZ1 DAZ2 DAZAP1
DAZAP2 DBF4 DBF4B DBIL5P DBN1 DBNL DBR1 DCAF1 DCAF12L2 DCAF13 DCAF15 DCAF16 DCAF17 DCAF4L1 DCAF5 DCAF7 DCBLD1 DCK DCLRE1A DCLRE1B DCLRE1C DCPS DCTPP1 DCUN1D3 DCUN1D4
DDB2 DDHD1 DDI2 DDIAS DDR2 DDT DDX10 DDX11 DDX18 DDX19A DDX19B DDX20 DDX21 DDX23 DDX24 DDX27 DDX28 DDX31 DDX39A DDX39B DDX3X DDX42 DDX46 DDX47 DDX49
DDX50 DDX51 DDX52 DDX54 DDX55 DDX56 DDX6 DEF8 DEFB104B DEGS2 DEK DENND1A DENR DEPDC1 DEPDC1B DEPDC4 DERA DESI1 DESI2 DEUP1 DFFA DFFB DGAT2 DGCR8 DGKB
DGKE DGKH DGKI DGUOK DHFR DHODH DHRS13 DHRS2 DHTKD1 DHX30 DHX33 DHX34 DHX35 DHX37 DHX38 DHX8 DHX9 DIAPH1 DIAPH2 DIAPH3 DICER1 DIDO1 DIMT1 DIPK1B DIPK2A
DIS3L DISP1 DISP2 DKC1 DKFZP547J0410 DKFZP564H213 DKFZP761P0212 DLAT DLC1 DLD DLEU1 DLEU2 DLEU2L DLEU7 DLGAP2 DLGAP4 DLGAP5 DLX3 DLX4 DMAC2L DMC1 DMKN DMRT2 DMRTA1 DMRTA2
DNA2 DNAAF2 DNAAF3 DNAAF5 DNAH1 DNAH14 DNAH5 DNAH9 DNAI4 DNAJA1 DNAJA3 DNAJB1 DNAJB11 DNAJB6 DNAJC11 DNAJC13 DNAJC14 DNAJC19 DNAJC2 DNAJC21 DNAJC25 DNAJC7 DNAJC8 DNAJC9 DND1
DNLZ DNM1L DNM2 DNMT1 DNMT3A DNMT3B DNTTIP2 DOC2A DOCK1 DOCK6 DOHH DOK1 DOK3 DONSON DOT1L DOXL2 DPF1 DPH2 DPH3 DPH3P1 DPH6 DPP7 DPP9 DPPA4 DPY19L1
DPY19L2P2 DPY19L3 DPY19L4 DPY30 DPYSL2 DPYSL5 DR1 DRC8 DRD3 DRD4 DRG1 DSCAM-AS1 DSCC1 DSG1 DSG2 DSN1 DST DTD1 DTL DTNA DTNBP1 DTWD1 DTYMK DUS1L DUS2
DUS3L DUS4L DUSP12 DUSP19 DUSP2 DUSP5 DUSP7 DUSP9 DUT DUXAP10 DVL1 DYM DYNC1LI1 DYNC2I1 DYNC2I2 DYNLL2 DYNLRB1 DYNLT2 DYRK1A DYRK2 DYRK4 E2F1 E2F2 E2F3 E2F4
E2F5 E2F6 E2F7 E2F8 E430025E21RIK E4F1 EARS2 EBNA1BP2 EBP EBPL ECE2 ECHDC3 ECI1 ECSIT ECT2 EDRF1 EED EEF1AKMT1 EEF1AKMT2 EEF1B2 EEF1E1 EEF2KMT EEIG1 EEPD1 EFCAB11
EFCAB13 EFHD2 EFNA2 EFNB1 EFTUD2 EGLN2 EGR3 EHBP1 EHF EHMT2 EI24 EID3 EIF1 EIF1AD EIF1AX EIF2AK4 EIF2B1 EIF2B3 EIF2S1 EIF2S2 EIF3B EIF3C EIF3D EIF3J EIF3K
EIF3M EIF4A1 EIF4A2 EIF4A3 EIF4E EIF4EBP1 EIF4EBP2 EIF4G1 EIF4G2 EIF4G3 EIF4H EIF5 EIF5A EIF5A2 EIF5B EIF6 ELAC2 ELAVL1 ELF4 ELK1 ELK4 ELMOD2 ELOA ELOC ELOF1
ELOVL1 ELOVL2 ELOVL2-AS1 ELOVL5 ELOVL6 ELOVL7 ELP1 ELP2 ELP5 ELP6 EMC1 EMC6 EMC8 EMC9 EME1 EMG1 EMID1 EMILIN2 EML3 EML4 EMSY EMX1 EN2 ENAH ENDOD1
ENDOG ENHO ENO2 ENO4 ENOPH1 ENOX2 ENPP2 ENPP7 ENSA ENTPD1 ENTR1 ENTREP3 ENY2 EP400 EP400P1 EPB41 EPB41L1 EPB41L2 EPB41L4B EPDR1 EPHA2 EPHA5 EPHA7 EPM2AIP1 EPOP
EPOR EPPIN EPR1 EPRS1 EPS15L1 ERAL1 ERC2 ERCC6L ERCC8 ERF ERFE ERG ERI1 ERI2 ERI3 ERICH1 ERLIN1 ERMN ERN1 ERO1A ERVMER34-1 ESCO2 ESF1 ESPL1 ESR2
ESRRG ESS2 ETF1 ETNK1 ETNPPL ETS2 ETV5 ETV6 EVA1B EWSR1 EXD1 EXO1 EXOC4 EXOG EXOSC1 EXOSC2 EXOSC3 EXOSC4 EXOSC5 EXOSC6 EXOSC7 EXOSC8 EXOSC9 EXPH5 EXTL2
EXTL3 EYA3 EYA4 EZH1 EZH2 EZHIP F12 F2R F2RL3 F830045P16RIK FAABTP FAAP100 FAAP20 FAAP24 FABP5 FABP6 FADS1 FAF1 FAF2 FAIM FAM111A FAM111B FAM117B FAM120A FAM133DP
FAM161A FAM162A FAM167B FAM168B FAM169A FAM171A1 FAM174C FAM181A FAM201A FAM20B FAM216A FAM217B FAM222A FAM241B FAM24A FAM24B FAM53A FAM66D FAM76A FAM76B FAM81A FAM86B1 FAM89A FANCA FANCB
FANCC FANCD2 FANCE FANCG FANCI FANCM FARS2 FARSA FARSB FASTKD2 FASTKD3 FASTKD4 FAT2 FBF1 FBL FBLN1 FBN2 FBRSL1 FBXL14 FBXL18 FBXO10 FBXO11 FBXO16 FBXO22 FBXO28
FBXO3 FBXO31 FBXO34 FBXO4 FBXO45 FBXO5 FBXO7 FBXW19 FBXW2 FBXW4 FCER2 FCF1 FCGR1CP FCGR2B FCGR2C FCHO1 FCHSD2 FCMR FCRLB FDFT1 FDPS FDX2 FDXACB1 FDXR FEM1A
FEM1B FEM1C FEN1 FERMT1 FERRY3 FETUB FFAR1 FGD3 FGFBP3 FGFR1OP2 FGFR3 FGFRL1 FGG FH FHAD1 FHDC1 FHL1 FHL2 FHOD1 FICD FIGNL1 FILIP1L FIP1L1 FIRRM FITM2
FJX1 FKBP15 FKBP1A FKBP1B FKBP3 FKBP4 FKBP5 FKBP7 FKBPL FLAD1 FLI1 FLJ13744 FLJ21369 FLJ30679 FLJ31958 FLJ35700 FLJ38668 FLJ41757 FLJ42627 FLJ43489 FLJ44790 FLJ45482 FLNB FLT4 FLVCR1
FMN1 FMNL2 FMNL3 FN1 FN3KRP FNDC10 FNDC3B FNIP1 FNTB FOLR1 FOLR2 FOXA2 FOXC2 FOXD1 FOXD2-AS1 FOXE1 FOXJ1 FOXJ3 FOXK2 FOXM1 FOXN1 FOXN2 FOXN3-AS1 FOXRED1 FOXRED2
FPGS FRAG1 FRAS1 FRAT2 FREM2 FRK FRMD3 FSAF1 FSBP FSCN1 FSD1L FST FSTL1 FTLP3 FTSJ1 FUBP1 FUBP3 FUS FUT1 FUT4 FUT6 FUT9 FXN FXR2 FYN
FYRD1 FZD1 FZD5 FZD8 FZD9 G2E3 G3BP1 G6PC3 GAB3 GABPA GABPB1 GABPB1-AS1 GABPB2 GABRA2 GABRD GABRQ GADD45B GADD45GIP1 GALE GALK2 GALNT16 GALNT18 GALNT4 GALNT5 GAN
GANAB GAPDH GAPT GAR1 GARNL3 GARS1 GART GAS2L1 GAS2L3 GAS5 GAS6-AS1 GAS7 GATA2 GATAD2A GATAD2B GATM GBP1 GBP5 GBP6 GCDH GCFC2 GCH1 GCHFR GCLC GCLM
GCN1 GCNT7 GCOM1 GCSH GDAP1 GDF1 GDPD5 GEMIN2 GEMIN4 GEMIN5 GEMIN6 GEMIN7 GEN1 GFAP GFI1 GFM1 GFOD1 GFRA1 GGA2 GGCT GGH GGT6 GHRHR GHSR GID4
GIGYF2 GIMAP1 GIMAP6 GIN1 GINS1 GINS2 GINS3 GINS4 GIP GIT2 GK GK3 GLA GLB1L3 GLE1 GLI3 GLIPR2 GLOD4 GLRA3 GLRX2 GLRX3 GLRX5 GLS GLS2 GLYAT
GLYATL1 GLYCTK GM266 GM2A GM4858 GM4937 GMCL1 GMCL2 GMDS GMEB1 GML GMNN GMPPB GMPS GNA11 GNAL GNAO1 GNAS GNAZ GNB1L GNB4 GNB5 GNE GNG4 GNL1
GNL2 GNL3 GNL3L GNL3LP1 GNLY GNRHR GOLIM4 GOLM2 GOLPH3L GOPC GOT1 GOT2 GPAA1 GPALPP1 GPAM GPANK1 GPAT3 GPAT4 GPATCH11 GPATCH4 GPC3 GPCPD1 GPD2 GPI GPM6B
GPN1 GPN3 GPR107 GPR119 GPR135 GPR151 GPR180 GPR19 GPR27 GPR6 GPR63 GPR88 GPRASP3 GPRC5B GPRIN1 GPS2 GPSM2 GPT2 GPX8 GRB10 GRB14 GRB2 GREB1 GREM2 GRIA4
GRK1 GRK3 GRK5 GRK6 GRM8 GRP GRPEL1 GRPEL2 GRTP1 GRWD1 GSC GSC2 GSG1L GSN GSPT1 GSTCD GSTK1 GSTO1 GTF2A1 GTF2A2 GTF2E1 GTF2E2 GTF2H1 GTF2H2 GTF2H2B
GTF2H2C_2 GTF2H4 GTF3A GTF3C2 GTF3C3 GTF3C4 GTF3C5 GTF3C6 GTPBP1 GTPBP10 GTPBP3 GTPBP4 GTPBP6 GTPBP8 GTSE1 GTSE1-DT GUCA1C GUCY1A1 GUCY1B1 GUCY1B2 GUF1 GULP1 GXYLT2 GYPA GZMA
H1-0 H1-10 H1-3 H1-4 H1-5 H19 H2-M10.4 H2AC16 H2AX H2AZ1 H2AZ2 H2BC1 H2BC11 H3C1 H3C11 H4C11 H4C2 H4C3 H4C4 HACE1 HACL1 HADH HAPLN1 HAPSTR1 HARS1
HAS3 HASPIN HAT1 HAUS1 HAUS2 HAUS3 HAUS4 HAUS5 HAUS6 HAUS7 HAUS8 HAVCR1P1 HAVCR2 HAX1 HBA1 HBA2 HBM HCCS HCFC1 HCG18 HCG_1644884 HCN1 HCP5 HDAC2 HDAC3
HDAC4 HDAC6 HDAC8 HDDC2 HDGF HDHD5 HDIP1 HEATR1 HEATR3 HECTD1 HECTD4 HELB HELLS HENMT1 HERC2 HERC4 HERC6 HES6 HEY2 HGH1 HHEX HHIP HIGD1B HINT1 HINT2
HINT3 HIP1 HIPK1 HIRIP3 HIVEP1 HIVEP3 HJURP HK2 HKDC1 HLA-A HLA-DRB1 HLA-DRB4 HLA-DRB5 HLA-DRB6 HLF HLTF HMBS HMCES HMCN2 HMGA1 HMGA2 HMGB1 HMGB1P12 HMGB1P17 HMGB2
HMGB3 HMGB3P1 HMGB4 HMGN5 HMMR HMOX2 HNF1A HNRNPA0 HNRNPA1 HNRNPA1L2 HNRNPA2B1 HNRNPA3 HNRNPAB HNRNPC HNRNPD HNRNPDL HNRNPF HNRNPH1 HNRNPH3 HNRNPL HNRNPM HNRNPR HNRNPU HNRNPUL1 HNRNPUL2
HNRNPUL2-BSCL2 HOMER1 HOMER2 HOOK1 HOOK3 HOTAIRM1 HOXA1 HOXA10 HOXA4 HOXA7 HOXB-AS3 HOXB9 HOXC5 HOXC6 HOXC8 HOXC9 HOXD13 HP1BP3 HPD HPDL HPF1 HPGD HPRT1 HPS3 HPS5
HPSE HR HRAS HRC HRK HROB HSD11B2 HSD17B12 HSD17B13 HSD17B4 HSD17B6 HSF2 HSP90AA1 HSP90AB1 HSP90B1 HSPA12A HSPA13 HSPA14 HSPA2 HSPA4 HSPA4L HSPA8 HSPA9 HSPB8 HSPBAP1
HSPBP1 HSPC088 HSPD1 HSPE1 HSPH1 HTATSF1 HTR3A HTR7 HTRA1 HTRA2 HTRA3 HTT HUNK HUS1 HUS1B HUWE1 HYAL3 HYCC1 HYDIN HYKK HYLS1 HYOU1 HYPK IARS1 IBA57
ICE1 ICE2 ICMT ICMT-DT ID4 IDE IDH3A IDH3B IDO2 IDS IER3 IFI30 IFITM10 IFITM6 IFNAR2 IFRD1 IFRD2 IFT122 IFT140 IFT25 IFT56 IGDCC4 IGF1R IGF2BP2 IGF2BP2-AS1
IGFBP1 IGFBP2 IGFBP4 IGFBP5 IGFLR1 IGFN1 IGHD IGHV3OR16-13 IGLL2P IGSF8 IGSF9B IKZF2 IKZF5 IL16 IL17A IL17D IL17RB IL17RD IL1RAP IL20 IL22 IL24 IL27RA IL6ST ILDR2
ILF2 ILF3 ILF3-DT ILKAP ILRUN IMMP1L IMMT IMP3 IMP4 IMPA2 IMPDH2 INCENP INF2 ING1 ING2 ING3 ING5 INHBE INO80 INO80D INO80E INPP4A INPP4B INPP5B INPP5F
INSRR INSYN1 INTS1 INTS10 INTS11 INTS13 INTS2 INTS3 INTS4 INTS7 INTU IPO11 IPO4 IPO5 IPO7 IPO8 IPO9 IQCB1 IQCH IQGAP3 IQSEC3 IRAG2 IRAK1 IRAK1BP1 IRF2BP1
IRS1 IRS2 IRX2 ISG20L2 ISM1 ISOC1 ISOC2 ISY1 ISYNA1 ITCH ITFG2 ITGA2 ITGA8 ITGA9 ITGAE ITGB1 ITGB1BP1 ITGB1BP2 ITGB3BP ITGB5 ITIH5 ITPK1 ITPK1-AS1 ITPKA ITPRID2
ITSN1 IVNS1ABP IWS1 IZUMO4 JADE1 JADE2 JAG2 JAKMIP1 JAZF1 JDP2 JMJD4 JMJD6 JPH1 JPT1 KANK1 KANK2 KANSL2 KANSL3 KARS1 KAT14 KAT2A KAT7 KAT8 KATNA1 KATNAL1
KATNB1 KATNBL1 KAZN KBTBD11 KBTBD2 KBTBD6 KBTBD8 KCMF1 KCNA5 KCNC1 KCNE4 KCNG1 KCNG3 KCNH2 KCNH4 KCNH8 KCNIP3 KCNJ4 KCNJ8 KCNK1 KCNK15 KCNK5 KCNK6 KCNN2 KCNN3
KCNQ4 KCNRG KCNS3 KCP KCTD1 KCTD12 KCTD15 KCTD20 KCTD3 KCTD6 KCTD9 KDM1A KDM1B KDM2B KDM5D KDSR KEAP1 KHDC4 KHDRBS1 KHDRBS3 KHK KHSRP KIAA0509 KIAA0586 KIAA0930
KIAA1549L KIAA1586 KIAA1958 KIAA2013 KICS2 KIF11 KIF12 KIF13A KIF14 KIF15 KIF18A KIF18B KIF1A KIF1B KIF1C KIF20A KIF20B KIF21A KIF22 KIF23 KIF2A KIF2C KIF4A KIF5B KIFC1
KIR2DL4 KIZ KLC1 KLC2 KLF11 KLF12 KLF13 KLF16 KLF2 KLF5 KLF6 KLF7 KLF9 KLHDC3 KLHDC4 KLHL11 KLHL12 KLHL13 KLHL15 KLHL18 KLHL20 KLHL23 KLHL27 KLHL28 KLHL3
KLHL41 KLHL42 KLHL7 KMT2A KMT5A KMT5B KNG1 KNL1 KNOP1 KNSTRN KNTC1 KPNA1 KPNA2 KPNA3 KPNA4 KPNA6 KPNB1 KPTN KRAS KRI1 KRR1 KRT10 KRT13 KRT18P44 KRT2
KRT222 KRT4 KRT79 KRT8 KRT85 KRTAP2-1 KRTAP3-3 KRTAP9-3 KSR1 L2HGDH L3HYPDH L3MBTL3 LACTB2 LAD1 LALBA LAMA1 LAMA5 LAMB3 LAMC1 LAMP5 LARGE1 LARGE2 LARP1 LARP1B LARP4
LARP4B LARS1 LARS2 LAS1L LATS1 LATS2 LBR LCLAT1 LCMT2 LCOR LCORL LCP2 LCTL LDHA LDHAL6A LDHC LDLR LDLRAD3 LEF1 LEPROTL1 LETM1 LGALSL LGMN LHFPL3 LHX2
LHX4 LHX6 LHX9 LIAS LIG1 LIG3 LILRB4 LIMD1 LIMS1 LIN52 LIN54 LIN9 LINC00115 LINC00173 LINC00261 LINC00301 LINC00304 LINC00323 LINC00339 LINC00458 LINC00471 LINC00474 LINC00527 LINC00574 LINC00607
LINC00621 LINC00628 LINC00662 LINC00663 LINC00673 LINC00690 LINC00852 LINC01181 LINC01588 LINC01600 LINC02877 LINC02878 LINS1 LIPK LLPH LMCD1 LMNB1 LMNB2 LMO1 LMO4 LOC100009676 LOC100101267 LOC100124692 LOC100127888 LOC100128361
LOC100128416 LOC100128727 LOC100128881 LOC100129089 LOC100129129 LOC100129637 LOC100130219 LOC100130428 LOC100130992 LOC100131262 LOC100131541 LOC100131993 LOC100132046 LOC100132884 LOC100132891 LOC100133130 LOC100133131 LOC100133315 LOC100133581 LOC100144597 LOC100144603 LOC100190986 LOC100271836 LOC100286921 LOC100287015
LOC100287039 LOC100287482 LOC100287877 LOC100288282 LOC100288685 LOC100288693 LOC100288745 LOC100288781 LOC100288810 LOC100288954 LOC100288985 LOC100289026 LOC100289049 LOC100289230 LOC100289297 LOC100289312 LOC100289336 LOC100289610 LOC100290215 LOC100293160 LOC100379224 LOC100420758 LOC100505666 LOC100505679 LOC100505685
LOC100505729 LOC100505730 LOC100506047 LOC100506051 LOC100506057 LOC100506128 LOC100506171 LOC100506195 LOC100506233 LOC100506251 LOC100506266 LOC100506325 LOC100506360 LOC100506392 LOC100506395 LOC100506457 LOC100506469 LOC100506480 LOC100506609 LOC100506661 LOC100506667 LOC100506676 LOC100506714 LOC100506761 LOC100506798
LOC100506847 LOC100506853 LOC100506860 LOC100506948 LOC100506992 LOC100506994 LOC100507018 LOC100507077 LOC100507109 LOC100507153 LOC100507194 LOC100507248 LOC100507283 LOC100507303 LOC100507315 LOC100507374 LOC100507391 LOC100507455 LOC100507584 LOC100507602 LOC100507918 LOC100508147 LOC100508797 LOC100509550 LOC100509683
LOC100510377 LOC100510391 LOC100510451 LOC100510495 LOC100510519 LOC100630918 LOC100652770 LOC100652856 LOC100996263 LOC100996344 LOC100996388 LOC100996424 LOC100996578 LOC100996592 LOC100996601 LOC139466 LOC142937 LOC143188 LOC145663 LOC145783 LOC149086 LOC150005 LOC150051 LOC150776 LOC151760
LOC154822 LOC157381 LOC157503 LOC158572 LOC202181 LOC254559 LOC257396 LOC283050 LOC283682 LOC283683 LOC284276 LOC284632 LOC284757 LOC284801 LOC284912 LOC284926 LOC284998 LOC285441 LOC285463 LOC285812 LOC285902 LOC286109 LOC338799 LOC339229 LOC339298
LOC340094 LOC375196 LOC388796 LOC388942 LOC389634 LOC389831 LOC389895 LOC389906 LOC390705 LOC399904 LOC400590 LOC400684 LOC401068 LOC401321 LOC440288 LOC440354 LOC440434 LOC440894 LOC440934 LOC441052 LOC441666 LOC442075 LOC442290 LOC494150 LOC541472
LOC595101 LOC613037 LOC642313 LOC642533 LOC642558 LOC642776 LOC643300 LOC643792 LOC643837 LOC644656 LOC644879 LOC645895 LOC646168 LOC646762 LOC646778 LOC646870 LOC647310 LOC648661 LOC652147 LOC653972 LOC727849 LOC727944 LOC728026 LOC728061 LOC728073
LOC728190 LOC728340 LOC728554 LOC728643 LOC728716 LOC729020 LOC729034 LOC729088 LOC729162 LOC729275 LOC729599 LOC729680 LOC729810 LOC730092 LOC730101 LOC730107 LOC730202 LOC730631 LOC81691 LOC90784 LOC91948 LONP1 LONRF1 LONRF2 LOX
LOXL1 LOXL2 LOXL3 LPAR2 LPCAT2 LPCAT3 LPCAT4 LRFN4 LRG1 LRIG1 LRIG3 LRIT2 LRP12 LRP4 LRP5 LRP5L LRP8 LRPPRC LRR1 LRRC17 LRRC20 LRRC40 LRRC41 LRRC42 LRRC45
LRRC46 LRRC49 LRRC58 LRRC59 LRRC61 LRRC8B LRRCC1 LRRFIP2 LRWD1 LSAMP LSG1 LSM10 LSM11 LSM12 LSM14B LSM2 LSM3 LSM4 LSM5 LSM6 LSM7 LSM8 LSR LTA LTAP1
LTB4R LTBR LTN1 LTO1 LTV1 LUC7L LUC7L2 LUZP1 LY6G5B LY6K LYAR LYG2 LYPD1 LYPD4 LYPD6 LYRM4 LYRM7 LYSMD2 LYST LZIC MACF1 MACROD1 MACROD2 MAD1L1 MAD2L1
MAD2L2 MAEA MAFK MAG MAGEA1 MAGEA5P MAGEB1 MAGI3 MAGOH MAGOHB MAIP1 MAK MAK16 MALSU1 MALT1 MAML3 MAMLD1 MAN1A1 MANEA MANEAL MANF MAP1S MAP2K2 MAP2K6 MAP2K7
MAP3K19 MAP3K2 MAP3K20 MAP3K21 MAP3K4 MAP3K9 MAP4 MAP4K4 MAP4K5 MAP6D1 MAP7D1 MAP7D3 MAP9 MAPK15 MAPK1IP1L MAPK6 MAPK7 MAPK8 MAPK9 MAPKAP1 MAPKAPK3 MAPKAPK5 MAPRE1 MAPT MARCHF3

Study: GSE22533
